Organism: Mus musculus
Source: LncRNA2Target, expression changes after lncRNA knockdown or overexpression

Genes that go up (42):
Zp3r, Tmprss6, Itih3, Mgat3, 5530401A14Rik, H2-Aa, Macf1, Lag3, Apol7c, Galr2, Terb1, Chst8, Cacna1i, Unc13c, Ldhal6b, Ggt1, 1700008P02Rik, Tmprss5, Cd36, Cep85l, Pik3r1, Spa17, Rasgef1b, Or6c216, Abhd16b,
Acan, 1110014L15Rik, Tpbg, Suv39h2, 1700029N11Rik, C5ar1, Klk1b3, Or13c7, Cyp2d13, Nipal2, Cntnap5c, Pkhd1l1, Adipoq, Gm3604, Rnf122, Itgb2l, Gpr152

Genes that go down (4):
- Sra1 (steroid receptor RNA activator 1)
- Cic (capicua transcriptional repressor)
- 5031439G07Rik (RIKEN cDNA 5031439G07 gene)
- Nup210 (nucleoporin 210)

Experiment: linc1634 experiment 183
